Entrectinib_A-427
Homo sapiens, Harmonizome dataset Tahoe Therapeutics Tahoe 100M Perturbation Atlas

Entrectinib perturbation in A-427 cell line (Tahoe Therapeutics)

Set type: drug perturbation
Association: gene-drug perturbation associations by differential expression of gene following drug perturbation
Measurement: gene expression by RNA-seq

Increased expression (100):
AREG, SCD, GAPDH, NHSL1, RPL7, NEBL, MGAT4C, IMMP2L, RPL21, KDM4C, ZBTB20, MBD5, FTH1, PPIA, MYL12A, PRELID2, CPOX, AKAP13, SREK1, HMGCS1, WWOX, CALM2, POLR2B, TNRC6B, TRAPPC9,
FASN, MAP2K4, RPL3, TBC1D5, ZSWIM5, ZNF292, EHBP1, PNN, FBXL4, WDPCP, FAM162A, CCSER1, VCAN, SET, RIC1, TLN1, TMF1, SFTPA2, YIPF5, PRKAA2, HCFC1, KIF5C, EIF4B, YEATS2, CDC25C,
NFIA, ALG13, ATAD1, RPL27, POM121, KMT2D, RPL32, TOP6BL, NDRG3, SGCZ, BNIP3L, MAP1B, ROBO2, APLP2, MBD6, PPID, CS, NCOR2, SPATA6, N4BP2L2, SRSF9, SPATS2, PATJ, MXI1, GYS1,
FADS2, FHIP1A, BNIP3, FGF14, HMGXB3, EXOC6B, ACSL3, ZFC3H1, RNMT, ERRFI1, EIF3L, IST1, ZNF652, RELA, ASPH, MAPK8, PTPRF, PNISR, KCNH3, BLTP1, FAM193A, UTY, STC2, PMPCB, DHCR7

Decreased expression (100):
- SEMA3A (semaphorin 3A)
- NLGN1 (neuroligin 1)
- PDE4D (phosphodiesterase 4D)
- SMURF2 (SMAD specific E3 ubiquitin protein ligase 2)
- MMP12 (matrix metallopeptidase 12)
- DST (dystonin)
- BIRC3 (baculoviral IAP repeat containing 3)
- TMSB10 (thymosin beta 10)
- CELF2 (CUGBP Elav-like family member 2)
- DCBLD2 (discoidin, CUB and LCCL domain containing 2)
- SLC38A2 (solute carrier family 38 member 2)
- STARD4 (StAR related lipid transfer domain containing 4)
- ALDH1A1 (aldehyde dehydrogenase 1 family member A1)
- DLC1 (DLC1 Rho GTPase activating protein)
- ACTG1 (actin gamma 1)
- SEMA3C (semaphorin 3C)
- TMEM41B (transmembrane protein 41B)
- ITGB1 (integrin subunit beta 1)
- ERBIN (erbb2 interacting protein)
- HNRNPA2B1 (heterogeneous nuclear ribonucleoprotein A2/B1)
- PCDH7 (protocadherin 7)
- DPYD (dihydropyrimidine dehydrogenase)
- NAP1L1 (nucleosome assembly protein 1 like 1)
- YAP1 (Yes1 associated transcriptional regulator)
- VIM (vimentin)
- CRIM1 (cysteine rich transmembrane BMP regulator 1)
- HNRNPU (heterogeneous nuclear ribonucleoprotein U)
- ZNF804A (zinc finger protein 804A)
- ERBB4 (erb-b2 receptor tyrosine kinase 4)
- ADGRG6 (adhesion G protein-coupled receptor G6)
- CUBN (cubilin)
- SLC2A3 (solute carrier family 2 member 3)
- HSP90B1 (heat shock protein 90 beta family member 1)
- MYPN (myopalladin)
- TBL1XR1 (TBL1X/Y related 1)
- SMC4 (structural maintenance of chromosomes 4)
- TAS2R14 (taste 2 receptor member 14)
- TEAD1 (TEA domain transcription factor 1)
- SLC7A11 (solute carrier family 7 member 11)
- EDARADD (EDAR associated via death domain)
- NFAT5 (nuclear factor of activated T cells 5)
- TFPI (tissue factor pathway inhibitor)
- SLC38A1 (solute carrier family 38 member 1)
- PTMA (prothymosin alpha)
- VMP1 (vacuole membrane protein 1)
- CMIP (c-Maf inducing protein)
- IGF2BP2 (insulin like growth factor 2 mRNA binding protein 2)
- OSBPL8 (oxysterol binding protein like 8)
- RPLP1 (ribosomal protein lateral stalk subunit P1)
- CCND1 (cyclin D1)
- TMEM123 (transmembrane protein 123)
- MARCHF4 (membrane associated ring-CH-type finger 4)
- GJA1 (gap junction protein alpha 1)
- ATP5F1B (ATP synthase F1 subunit beta)
- PRKDC (protein kinase, DNA-activated, catalytic subunit)
- CDK17 (cyclin dependent kinase 17)
- JMJD1C (jumonji domain containing 1C)
- ZFAND3 (zinc finger AN1-type containing 3)
- BIRC6 (baculoviral IAP repeat containing 6)
- HMGA2 (high mobility group AT-hook 2)
- BCHE (butyrylcholinesterase)
- SQSTM1 (sequestosome 1)
- ASH1L (ASH1 like histone lysine methyltransferase)
- ECT2 (epithelial cell transforming 2)
- PUM2 (pumilio RNA binding family member 2)
- YWHAE (tyrosine 3-monooxygenase/tryptophan 5-monooxygenase activation protein epsilon)
- DHX36 (DEAH-box helicase 36)
- RPL23 (ribosomal protein L23)
- CLDN1 (claudin 1)
- SNCA (synuclein alpha)
- PDGFC (platelet derived growth factor C)
- SRGAP1 (SLIT-ROBO Rho GTPase activating protein 1)
- ROCK2 (Rho associated coiled-coil containing protein kinase 2)
- SETD5 (SET domain containing 5)
- RASAL2 (RAS protein activator like 2)
- LMO7 (LIM domain 7)
- HDAC9 (histone deacetylase 9)
- EIF4G3 (eukaryotic translation initiation factor 4 gamma 3)
- NCEH1 (neutral cholesterol ester hydrolase 1)
- FBXO11 (F-box protein 11)
- ADIPOR2 (adiponectin receptor 2)
- RAB3GAP1 (RAB3 GTPase activating protein catalytic subunit 1)
- WAC (WW domain containing adaptor with coiled-coil)
- HSPD1 (heat shock protein family D (Hsp60) member 1)
- RAB1A (RAB1A, member RAS oncogene family)
- LPP (LIM domain containing preferred translocation partner in lipoma)
- TGM2 (transglutaminase 2)
- ACTR2 (actin related protein 2)
- HSP90AA1 (heat shock protein 90 alpha family class A member 1)
- YBX3 (Y-box binding protein 3)
- CDK6 (cyclin dependent kinase 6)
- MKI67 (marker of proliferation Ki-67)
- NCAPD2 (non-SMC condensin I complex subunit D2)
- PTGES3 (prostaglandin E synthase 3)
- MED13L (mediator complex subunit 13L)
- FNDC3B (fibronectin type III domain containing 3B)
- HSPA5 (heat shock protein family A (Hsp70) member 5)
- PPP2R5E (protein phosphatase 2 regulatory subunit B'epsilon)
- CSGALNACT1 (chondroitin sulfate N-acetylgalactosaminyltransferase 1)
- AFF4 (ALF transcription elongation factor 4)
